Organism: Mus musculus
Source: Enrichr library RNAseq Automatic GEO Signatures Mouse
Set type: genes differentially expressed between conditions of a GEO RNA-seq study

Up-regulated or higher (250):
1700025G04Rik, Adamts1, Adgra2, Adgrl2, Adk, Ahnak, AIM1, Aldh1a3, Amotl2, Ankrd28, Anln, Antxr2, Anxa1, Anxa2, Aox1, Aplp2, Arhgap22, Arid1a, Arsj, Aspm, Atp2b4, Atp8b1, Axl, Bcl2l1, Bmerb1,
Bmper, Borcs7, Bzw1, Calm3, Camk2n1, Capn2, Card10, Cav1, Cavin1, Ccbe1, Ccdc80, Ccdc85b, Ccdc88a, Ccn1, Ccna2, Ccnd1, Ccnd3, Ccnyl1, Cdc20, Cdkn2c, Cdkn3, Cenpf, Cip2a, Cited2, Ciz1,
Ckb, Cks2, Cldn11, Clec3b, Clic1, Colec12, Colgalt1, Coro1c, Cpeb2, Cyfip1, Dab2, Dek, Cit, Diaph3, Dnajb4, Dnmt1, Dpp4, Dsel, Ebf2, Eef2k, Efhd2, Egfr, Ehbp1, Eif4ebp2, Emp1,
Eno1, Enpp2, Eps8, Errfi1, Esm1, Etl4, Ext1, Ezh2, Fam180a, Fem1c, Fgfr1, Filip1l, Flnc, Fosl1, Foxm1, Gbe1, Gltp, Gm14857, Gm16459, Gm16589, Gm17909, Gm2862, Gm7067, Gnai2, H2ax,
H2az1, H2az2, Hdgf, Hectd1, Herc4, Hhip, Hmga1, Hmgb2, Hnrnpa1, Hnrnpa2b1, Hnrnpd, Hnrnpul1, Hspb7, Hycc1, Igf2bp2, Igf2bp3, Igfbp5, Ipo5, Iqgap3, Itga3, Itga6, Itga7, Bri3, Itpr3, Jade1,
Jun, Elk3, Kcnk2, Kif13a, Kif2c, Kif4, Kpna3, Krt15, Krt17, Krt19, Krt83, Krtap1-4, Lgals1, Lmna, Lmnb1, Lmnb2, Macir, Map2k3, Mapkapk3, Mcm2, Mcm4, Mcm5, Mcm7, Mea1, Meox2,
Micall1, Mif-ps6, Pfn2, Mrgprf, Ncapd2, Ncaph, Nectin3, Nfib, Nfix, Nmt2, Nsd2, Ntng1, Osr1, Pakap, Papss2, Pcna-ps2, Pcolce2, Pdzrn3, Pea15a, Pgk1, Phf19, Phldb2, Pkm, Pak1, Plk1,
Plpp3, Plxnb2, Podxl, Ppl, Ppp1cc, Ppp1r14b, Prc1, Prdm8, Pxn, Pygb, Qki, Rad23b, Ralgps2, Rassf8, Rbbp7, Rbpj, Rbpj-ps1, Rbpj-ps3, Rdh5, Reln, Rgmb, Rhoc, Rps6ka2, Rras2, Rrm1,
S100a10, S100a4, S100a6, Samd4, Scara3, Sema3a, Serpinb2, Sgk1, Sh2b3, Shcbp1, Sipa1l3, Slc5a3, Slit2, Smad6, Smc3, Smurf2, Spry2, Sptbn1, Steap3, Stmn1, Stmn2, Svil, Szrd1, Tab2, Tcf12,
Tfdp1, Tjp1, Tmpo, Tmsb10, Tnfaip3, Tnxb, Top2a, Tpd52l2, Tpx2, Trak1, Trim8, Triobp, Trnp1, Tuba1b, Tubb4b-ps1, Txnip, Tyms, Vezf1, Vim, Wdr1, Yap1, Ybx1, Zeb2, Zfp367, Zfp36l2

Down-regulated or lower (250):
1110032F04Rik, Abca1, Abca2, Abcc5, Ackr3, Acta2, Adam19, Adamts10, Adamts2, Adamts4, Adgrb1, Adgrb2, Adipor1, Adora1, Akap13, Aldh1l2, Ank, Antxr1, Aplp1, Arhgap44, Armh4, Atp1a1, Azin2, B3gat3, B4galt1,
B4gat1, Bhlhe40, Bmal1, Bmp1, Bscl2, Canx, Cd276, Cdc50a, Cdh2, Cdkn1a, Chpf, Chpf2, Clstn3, Cnpy2, Col15a1, Col18a1, Col1a1, Col1a2, Col3a1, Col4a1, Col5a1, Col5a2, Col5a3, Col7a1, Comp,
Cpeb4, Creld1, Crlf1, Cthrc1, Ctsf, Cyb5r1, Cygb, Cyp1b1, Dazap2, Ddit4, Ddr1, Dhrs3, Dnajb9, Dnajc1, Dusp4, Ech1, Edem1, Edem3, Eln, Emc3, Emc7, Erlec1, Exoc5, Fads1, Fads2,
Fam20a, Fam43a, Fap, Fbxo32, Fkbp11, Fndc1, Fndc3b, Gabarapl1, Galnt1, Gap43, Gas7, Gask1b, Gata6, Gls, Gm12966, Gm13889, Gm37784, Gpc4, Gpc6, Gpr107, Gpr155, Gpx7, Grcc10, Grem2, Gria3,
Grina, Hacd3, Hars1, Has1, Heg1, Heph, Hes1, Hexa, Hmgcr, Hmgcs1, Cpd, Hs3st3b1, Hspa5, Hspg2, Htr2a, Idh1, Ier5l, Ifitm10, Igfbp4, Igfbp7, Inhba, Insig1, Islr, Itga11, Itm2c,
Kcnab2, Kcnc4, Kdm7a, Klhl24, Leng8, Lgmn, Lipa, Lman1, Lrpap1, Maged1, Magt1, Marchf6, Marcksl1, Mchr1, Mical2, Mmp14, Mmp2, Mrc2, Msi2, mt-Nd6, Myo1d, Ndrg4, Nefl, Nid1, Nid2,
Notch3, Nrep, Nrp1, Obsl1, Ogt, Id3, Ostc, P3h1, P4ha2, P4ha3, Pappa, Pbxip1, Pcdhga8, Pdia5, Pfkm, Pgap6, Pgd, Pgm2l1, Pld3, Plekha6, Plpp1, Plpp4, Plxdc1, Plxdc2, Plxnd1,
Pnisr, Pomgnt1, Ppargc1a, Ppme1, Ppp1cb, Psd, Ptgfrn, Ptk7, Ptprn, Ptprs, Rb1cc1, Reck, Rhob, Sar1a, Scd3, Scg2, Sel1l, Sema4f, Septin5, Serpine2, Serpinh1, Sez6l2, Sh3kbp1, Sh3pxd2a, Sh3pxd2b,
Sidt2, Sil1, Slc20a1, Slc22a17, Slc2a13, Slc31a1, Slc33a1, Slc39a7, Slc4a3, Smad7, Smo, Snrpn, Sox4, Sparc, Spns1, Spon1, Ssc5d, Stc1, Stimate, Stt3b, Sulf1, Sulf2, Tfrc, Tgfb3, Tgfbi,
Tgfbr1, Tgm2, Thbs1, Timm17a, Timp3, Tm7sf3, Tm9sf1, Tm9sf2, Tmed10, Tmed5, Tmem100, Tmem132a, Tmem208, Tmem59, Tmem87b, Tpm1, Trp53inp1, Tsc22d3, Tspan3, Unc5b, Wfs1, Xbp1, Yif1a, Yme1l1, Zfand5

Set: Caloric Restriction Rattus Norvegicus GSE137869 1
Study: GSE137869
